Bropirimine
Homo sapiens, Enrichr library LINCS L1000 Chem Pert Consensus Sigs

Set type: genes differentially expressed after treatment with a drug or compound
Resource: https://maayanlab.cloud/sigcom-lincs/#/Download

Up-regulated or higher (247):
ABAT, ABL1, ADD3, ADIRF, AGTR1, AHSP, AKAP12, ALB, ALDOB, ALMS1, ALOX5, ANGPT2, ANKS1A, APOA1, ARFGEF1, ARG1, ARG2, ARHGEF7, ARNT2, ASXL2, AZU1, BEX1, BIK, BIRC3, BMP2,
BPI, C1QB, C4BPA, CAMK2N1, CAV1, CCL20, CCL5, CCNF, CCNL2, CDC20, CDC7, CDH1, CDKN2A, CEACAM6, CEACAM8, CHD7, CHMP4A, CHN1, CKB, CLC, CLGN, CLU, CNOT4, COL4A5, CPA3,
CPE, CRISP3, CRP, CSGALNACT1, CST7, CTPS1, CXCL13, CYFIP2, CYP4B1, CYP4F3, DAXX, DCBLD2, DDAH1, DDX42, DEFA4, DIO1, DKK3, DLG5, DYSF, EFHC1, EIF2AK1, ELANE, EPCAM, EPHX2, ERG,
ESM1, F2RL1, F5, FABP1, FCGBP, FCGR3B, FGFR2, FGFR3, FHOD3, FXYD2, GALC, GBE1, GZMK, HMGB2, HNRNPA2B1, HOMER1, HSD11B2, ID1, ID3, IGF2BP3, IGFBP5, IPO13, IRS1, IRS2, ISG15,
ITIH2, JAG1, JMJD6, KLHL21, LBH, LEF1, LRP4, LRRC47, LTBP1, LTBP3, LTK, LY75, MAF, MAGEA12, MAGEA3, MAGEA6, MAGEB2, MDK, MGAM, MGP, MICALL2, MMP9, MPO, MS4A3, MT1E,
MT1F, MT1G, MT1H, MT1HL1, MT1X, MT2A, MYBL1, NAV2, NCAM1, NCOA1, NEBL, NELL1, NETO2, NFATC3, NR2F1, NR3C1, NT5E, NUDT4, NUP85, NXF3, OGFOD3, OLFM4, ORM1, P2RX5, PAK1,
PAN2, PCLO, PCNA, PCSK6, PDGFC, PEG10, PER2, PFAS, PHF1, PITPNC1, PLAAT4, PLBD1, PLIN2, PLXNA1, PNN, POLR1C, POU2AF1, PPM1H, PPOX, PPP3CA, PRG2, PRR15L, PRTN3, PXN, RAP2A,
RERE, RETN, RNF128, ROBO1, RPS26, RRS1, SATB2, SCGB1D2, SCML1, SCUBE2, SEC14L1, SEPHS1, SERPINA1, SERPINA3, SERPINA5, SERPINA6, SERPINE2, SFRP1, SFTPD, SH3BGRL, SHC1, SHROOM2, SIK1, SIRT3, SLBP,
SLC25A14, SLC30A1, SLC38A1, SLC39A14, SLC3A1, SLC7A1, SMURF2, SMYD2, SNX13, SPEN, SRGN, SRPK1, STC1, STC2, STK32B, STK39, SULT1C2, SVIL, SYBU, SYT1, TBC1D4, TBX3, TCIM, TFF3, TGFB1,
TGFBR2, TGOLN2, THAP12, TMEM131L, TOX3, TPSAB1, TPSB2, TPST2, TRIB2, TRIM24, TSPAN13, TSPAN4, TSPAN5, UST, VAV3, VEGFA, VEGFC, VWF, WEE1, ZBTB16, ZCCHC2, ZSWIM8

Down-regulated or lower (247):
CYP1B1, STK38L, SPINK5, BPIFA1, TPM4, AK4, UPP1, RBP4, MAB21L2, PSMD10, FZD6, ADA, TXN, MAP7, CD99, MECOM, HEBP2, HDGFL3, INAVA, HNMT, FZD2, DSTN, CHL1, ARPP19, IFRD2,
ARPP21, BCAT1, SRP72, ARMCX1, GATA6, AKR1B10, MEOX2, PTGIS, MBP, DUSP6, SPTLC1, CARMIL1, MAMLD1, SLC1A3, PDGFRA, RGS4, CTSH, CXCL14, KRT6A, LAMB3, HACL2, EMX2, RAB32, SLC2A10, LOX,
EPB41L1, ARF5, ALDH3A1, PRPF4, GUCY1A1, ADIPOQ, STMN2, TMEM165, ATP5MC3, GPR88, EPYC, HERPUD1, GSTA4, PLPPR4, COL10A1, ATP6V1G1, TKT, ACKR3, RIT1, MYOC, CLDN10, ALDH2, EMC2, KLF4, KLK10,
ITGB1BP1, MFGE8, SST, RAB11FIP1, MREG, TMOD1, CHAC1, PPFIBP2, S100A2, KLK13, IKZF1, MPPED2, KLK11, PMM2, CIDEC, SRC, GSTP1, CD34, SPINK2, THBS2, COMP, LPL, PLAC8, TXNDC9, TPD52L1,
CGRRF1, LYN, CYC1, PCP4, ZEB2, F3, COL5A3, PAQR6, SCD, LPAR1, ARMCX3, THBS1, ABHD4, B2M, DLD, ENTPD3, CIT, FBLN5, C1QTNF3, ATP6V0E2, CYB5R2, FABP4, KRT14, PLIN1, PIR,
CLEC2B, UGDH, BET1, PRDX1, HLA-B, QKI, TMED2, POSTN, BAALC, TCEAL9, KRT5, SLC17A9, ATF3, CD300A, CALML5, IDH3A, ANGPT1, MS4A6A, IMPA2, ATP6V1B2, DAPK1, MFAP5, NDFIP1, SERPINB4, SRPX2,
MRPL39, SERPINB5, NNMT, CD164, DIPK1A, PITX1, CFAP20, MUC16, HAND1, COQ8A, PPM1A, CEMIP, CALR, KLK6, PROM1, ACTB, HTR2B, ETNPPL, PUF60, LGALS1, TNFSF10, SIX3, PDE4DIP, DOK5, FABP7,
PLA2G2A, SPON1, HOXC6, SDHA, ME1, PDZD2, CAVIN3, OXA1L, CCNC, IL15, IRF8, SLAMF7, STON1, SLC31A2, GNAS, ETFA, GMFB, TRAPPC3, SCRG1, MGLL, TSPO, SLC25A6, MS4A4A, S100A7, EVI2A,
RGS20, PLK1, ADAM12, KRT6B, EPB41L3, TAGLN2, OLR1, CTSK, SYNM, DEFB4A, NDRG4, RHOH, IARS2, TLR4, RSL24D1, EMP1, CDC45, HSPA2, UQCRC2, TFEC, FGFBP1, AKR1C3, FCER1A, G6PD, CD84,
TARBP1, TRIM16, MYLK, TM9SF3, COX7A2, KLK5, ABLIM1, BIN1, PELI1, COL11A1, MCTP1, SLC7A11, L1CAM, COPS2, CRYAB, LRRN3, SCG2, HOPX, RPL39L, SLC7A7, TNFAIP6, LCP1
